Organism: Homo sapiens
Source: Harmonizome dataset LINCS L1000 CMAP Chemical Perturbation Consensus Signatures
Set type: small molecule perturbation
Association: gene-small molecule associations by differential expression of gene following small molecule perturbation
Measurement: gene expression by L1000 assay

Increased expression (276):
RBM26, TMEM131, ZMYND8, HSP90B1, KTN1, NACA, GRB10, PABPC1, ZBTB24, SON, FRYL, NUCLEOLIN, BBS1, ANKRD11, SEC63, SEC62, AKAP9, ZNF281, EIF6, CLCN6, COPA, DIP2C, MBD4, YTHDC1, ROCK1,
NPIPA1, TPR, EP400, CLASP1, BCLAF1, PHF3, EZR, WDR59, CD27, CBX5, MCM2, CHD4, PNISR, MBTPS1, GSE1, HMBOX1, CSAD, STX16, PRPF8, SETD5, SLC43A1, ZBTB40, ABCA1, NCOA3, ABCG1,
WDR19, SMC3, DST, PKD1P1, RASA4, MCCC2, GLG1, VPS13B, COL6A1, TUT4, DHX38, RGP1, TAAR2, FAM20B, PHF8, EP300, KATNIP, GSTA3, DOCK10, RSRC2, SNX1, MAN2A1, PHC1, PILRB, RBM5,
SREK1, FNDC3B, UPF1, AP3B1, ZNF274, MLEC, TASOR2, CDK5RAP3, VAMP1, ECHDC3, YLPM1, SETD4, SEL1L3, HUWE1, MID2, FNBP4, SPG11, TPP2, CPEB1, RPS20, BUB1B, HTATSF1, SATB1, SLTM, SH3BGRL,
MAU2, SF3A1, PI4KA, BLTP1, PCK2, DERL1, COL11A2, MPDZ, SNRNP200, FAM184A, DDX42, SRSF4, ANKS1A, PUM1, GPATCH8, GABBR1, PCBP2, RBM41, VPS13C, JAK1, DNMT1, DLG3, INSR, MED12, ERBB3,
INHBC, ACO2, METTL3, ARFGEF2, ZC3H7A, ADNP, TESK1, RUSC2, KLHL3, HIPK1, MACF1, SYNE1, EIF4H, IGF2R, SEL1L, GREM1, POLR3E, CDK14, ZFP36, SEMA4D, PHIP, AQR, ZNF778, SFSWAP, HSP90AB1,
MSN, PARP4, CEP350, CBX1, ERCC4, PHLPP1, TRAPPC10, STARD5, SLC38A1, LINC01963, ARHGEF6, BRD4, ATF7IP, POU2AF1, MZF1, UBXN4, SMCHD1, SF3B2, EIF4B, RANBP2, PPWD1, HSPD1, DENND4B, AP3D1, UBR2,
HAUS5, LRPAP1, SCUBE3, RREB1, SPG7, ADAM12, VCP, OR12D3, ZNF235, TNS3, HCFC1, TJAP1, CPT1A, PAXBP1, PCMTD2, DDX5, ZXDC, SHFL, TTC3, TCF20, MAPRE2, ZNF638, ZFAND5, HABP2, INPPL1,
ZNF23, SLC16A2, PNN, LBH, PCF11, ZNF324, MDFIC, RBM6, CYP1A2, UPF2, CNNM2, SEC16A, INA, PDIA4, GSTA1, ADAMTSL3, ARHGAP24, UBE3B, DENND4C, ITGA10, RPN2, SMARCA2, CPSF7, CALCOCO1, PPFIA1,
ATP11B, DNAJA1, SCAF11, ZC3H11A, LAMA4, IFFO1, HERC1, TSC1, ABCC10, WASHC5, AHCYL1, AMT, MLXIP, EEF1A1, DCAF16, SERINC1, DGS2, TRIP12, AHSA1, NPEPPS, DAAM2, UBAP2L, NEK9, RBPJ, HNRNPU,
CDV3, ZCCHC14, PARP6, SRRM1, ILF3, MAN1A1, TAF1D, BPTF, PLAA, HIVEP1, TRIM44, RNF4, ATP2A2, PROZ, FGF9, ASH1L, XPC, PLSCR4, USP10, HNRNPA2B1, NF1, FCHSD2, PLCE1, STAT6, CLSTN1,
RALBP1

Decreased expression (338):
CINP, HIGD1B, GGPS1, RAB40AL, NXT1, EIF4A1, SNRPB, HBQ1, RWDD2B, TRIAP1, NSL1, PSMA4, LYRM1, ITGAE, LRRC20, ACOT9, THAP3, NFU1, ITPA, THYN1, ATP5MJ, PSMA6, SIVA1, PAK1IP1, BIRC5,
UBE2D4, LAGE3, LFNG, FAM162A, NEU2, ATP5MC1, IDH3B, TMEM106C, KLHL7, FKBP3, PSMD13, NPHS1, CACNA1S, SCNN1D, NDUFB1, FGF3, FSCN2, GEMIN7, ELP5, RLIG1, ADRB1, TYROBP, ONECUT2, COMMD9, RLN1,
HOXD12, GTF3A, HAUS7, GPR32, ATOX1, ZFAND1, UROS, SGCA, LIM2, PARPBP, TFPT, POLR2H, PLEKHF1, ADAMTS8, MYLK3, SCNM1, SGCB, LGALS3, VCX2, PLEKHA4, SMS, MAPK4, COPS7B, PPP2R3C, GOLT1B,
ASNSD1, BCL7C, VPS26A, ABHD8, MCUR1, RFK, LIN7B, TRAPPC4, CRYBB3, NTN3, NHP2, LYRM9, FNDC8, TSLIG2, TEAD1, CCDC6, EMID1, TRAPPC3, EMC6, PITX3, DDX50, CPLX2, ZMAT5, TP53TG1, DNAJC8,
ANKRD2, MRPL58, GRK1, PRDM8, PIGH, WDR25, RBMX2, HSDL2, DTYMK, AAGAB, ITPKA, LY86, DNAH17, GP9, RNF25, GZMM, POLR2G, UCHL3, FNTA, CRYGC, PDZD7, HBB, GABRG3, UBE2N, STXBP2,
ORC4, SLC39A1, RWDD1, CCT7, LHX5, PPP1R37, OR3A2, SNAPC2, REXO5, CD7, COA1, LST1, DDN, FGF20, HOXD9, SLC2A8, UGCG, COQ2, TIMM8B, GRTP1, STX8, RAB32, GEMIN6, LSM7, BNIP1,
METTL9, DKK4, PRKAG1, SNX6, ETV2, PCDH1, TMCO1, STMN3, AIF1, POP7, MRPL17, CCK, VBP1, ZNHIT1, ORC5, ICAM5, FKBPL, CMC2, GRAP, FEZ1, NDUFB7, TMEM187, MYF6, DUSP13B, EIF4E2,
GPR135, GSTO1, RNASEH2A, LIFR, PPBP, LSM4, CENPX, PRLH, H2BC11, PIGQ, PPP1R2, POP4, MMP17, CENPO, NEUROG3, TMEM106B, GEMIN2, LSM2, TSKS, PSPN, NCBP2, TEX13A, AGAP2, VAMP8, MRPS15,
ZNF362, DYRK1B, SNN, TIPRL, AIMP2, H1-1, ATP2A1, SKIC8, FRG1, KCNC2, ZNF785, NUP37, NRGN, ATP2B3, VAMP5, SLC25A23, NKX2-8, MED27, SURF2, H1-3, PUS3, HDHD3, SEC11A, NT5M, PSME2,
EMC9, COX7A2L, ST20, HUS1, GNAT1, GNLY, S100A13, PRDM16, MYOM2, MAFK, NFE2, SSTR5, RPS14P3, MYL6B, RHOC, SLC18A3, CXCL3, TEX264, TRAPPC2L, HOXB13, KLK14, SEMA6C, AP5S1, SNRPG, MED31,
LZTS3, SLC25A46, CCDC59, VSX1, PON2, MGMT, LRRC3, CDKN3, OLA1, SEC22A, LYPD1, TIMM10, MRPS11, NCS1, NPM3, TLX2, RPL3L, ARF5, MRPL20, ZNF35, ADGRF1, VDAC3, MRPL34, TIMCC, ADRA2C,
ZNF79, TXNDC9, EPHA4, EEF1AKMT2, FBXO22, RPP30, NENF, COX16, ABCB9, HCCS, KCNQ4, SPEF1, EIF5A2, CAMK1, FAM110D, MOSPD3, TIPIN, NIT2, RLN2, POLB, PRSS50, SDHAF1, OPRM1, ADH5, NKAPD1,
ENDOG, MYL5, GNA15, ETS1, KANK3, DHRS7B, LIPT1, TNNT3, BBLN, ETF1, FGF17, MYH2, SCN5A, MRM1, RBFOX1, ARHGAP28, ZNF771, MYH1, MED7, YY1, UBE2NL, EXOSC9, TMEM62, DCTPP1, PRMT7,
STYXL1, VRK1, DRG1, TSSC4, MXRA7, PQBP1, PLGRKT, PRKG2, ZSCAN2, S100G, STEEP1, MCMBP, SULT2B1

Gene list: BRD-K35193502
